LJP005 MDAMB231 24H-mitoxantrone-1.11
Homo sapiens, Enrichr library LINCS L1000 Chem Pert

Set type: genes differentially expressed after treatment with a drug or compound
Resource: https://clue.io/

Up-regulated or higher (32):
- H2BC12 (H2B clustered histone 12)
- H2AC6 (H2A clustered histone 6)
- ADH1B (alcohol dehydrogenase 1B (class I), beta polypeptide)
- VTCN1 (V-set domain containing T cell activation inhibitor 1)
- SQLE (squalene epoxidase)
- SOX4 (SRY-box transcription factor 4)
- THBS2 (thrombospondin 2)
- BCL2 (BCL2 apoptosis regulator)
- CTSS (cathepsin S)
- MCOLN1 (mucolipin TRP cation channel 1)
- OPN3 (opsin 3)
- ABCG1 (ATP binding cassette subfamily G member 1)
- H2BC8 (H2B clustered histone 8)
- HEY1 (hes related family bHLH transcription factor with YRPW motif 1)
- OLR1 (oxidized low density lipoprotein receptor 1)
- ZFP36L2 (ZFP36 like 2 zinc finger CCCH-type)
- BCL11A (BCL11 transcription factor A)
- FKBP14 (FKBP prolyl isomerase 14)
- LITAF (lipopolysaccharide induced TNF factor)
- TCF4 (transcription factor 4)
- SOD2 (superoxide dismutase 2)
- FAM117A (family with sequence similarity 117 member A)
- NUPR1 (nuclear protein 1, transcriptional regulator)
- SERPINB9 (serpin family B member 9)
- ADM (adrenomedullin)
- MMP12 (matrix metallopeptidase 12)
- CXCL5 (C-X-C motif chemokine ligand 5)
- ATF3 (activating transcription factor 3)
- EFS (embryonal Fyn-associated substrate)
- HBB (hemoglobin subunit beta)
- ATP2A3 (ATPase sarcoplasmic/endoplasmic reticulum Ca2+ transporting 3)
- COLEC12 (collectin subfamily member 12)

Down-regulated or lower (19):
HERC6 DLC1 RRM2 FGFR3 TGM2 DKK1 MYOF NR2F2 CDC42 CCNA2 IGFBP7 FOSL1 ADSL MICAL2 VDAC1 IRS2 SLC16A3 NUP85 FN1
